Organism: Homo sapiens
Source: Harmonizome dataset CM4AI KOLF21J CRISPRi Gene Perturbation Atlas
Set type: gene perturbation
Association: gene-gene perturbation associations by differential expression of gene A following perturbation of gene B
Measurement: gene expression by RNA-seq

Increased expression (266):
ZNF98, SDR9C7, TMEM176B, TMEM176A, TEX13B, CD163, PON1, UNC13C, SLC4A9, PKD1L1, AADACL3, PDE7B, PI16, NIPSNAP3B, PLVAP, NDRG1, SBK3, GJA3, FAM187B, ZNF285, ENPP7, CD6, SLC6A7, FGD2, WDR87,
PAX6, XCL1, OLFM4, LRRC63, CPLX4, ABCA6, HIC1, SLC22A7, TIE1, FAM81B, HRG, FXYD2, CD22, AMPD1, SPINK14, GNRH1, GIMAP7, PTGFR, HAS2, C2orf80, GMFG, ARRDC5, GLRA3, RGPD4, PSCA,
CPB2, LRRIQ4, CORIN, FPR3, SPATA31H1, SELE, ZAR1, SAPCD1, ROPN1B, ST6GALNAC2, TRAPPC3L, MGAM, SPI1, RHCG, FMO3, SLC2A7, STING1, SMIM36, CIMIP7, C3orf85, EXOC1L, AGA-DT, H4C12, SMIM43, IQCN,
WDR97, DEPP1, GUCY1A1, TMEM271, C1QTNF9B, TMPRSS5, TFF3, OR2L5, OVOL3, OR2A14, KRT86, AMBP, SERTAD1, LTBP2, PCDHA7, RAB44, DNAI2, PVRIG, NPFF, GJD2, NEURL3, PAPOLB, ASB2, BDKRB2, EMILIN2,
DOK7, MYL10, TSPAN8, FAM131C, PLB1, S100G, CPNE5, SLC38A8, CYBB, KRT15, CPO, ALAS2, RBM24, ITGB3, CFAP61, LRTM2, RASL11A, FOSB, DAND5, ACKR3, B4GALNT2, PDCD1LG2, ITLN2, DACT3, TPPP2,
FZD1, FATE1, ASTL, RSPH10B2, GABRR1, FAM209B, ENTPD3, P2RX1, PCDHGA7, CNGB3, IL1A, ISL1, TRIM55, PSKH2, KLK4, TIGD3, HDGFL1, F11, ZNF843, SLC6A17, MDGA1, TEX12, IFITM5, NLRP3, CCDC178,
TGM1, RIIAD1, SLCO1C1, ESPNL, LY6G5C, GJC2, TEX29, TGM6, COL12A1, ADAM21, CFB, OR14A2, SIDT1, LTB4R, IL33, PHACTR3, EIF4E1B, IFITM10, CACNA2D4, GBX1, FUT6, DRC1, LMX1B, NOS2, ACTR3C,
TRPM2, GPR146, IGIP, LGALS12, SLITRK6, CDH26, TAF7, LRRIQ1, SPATA20, KIAA2012, NUP93, PACSIN3, SCNN1A, ANKS3, CEP112, TPO, YIF1A, EIF3D, KCTD11, NEDD8, AUP1, ADGRG1, ACO2, INSYN1, SACS,
PRMT7, KEL, PELI3, FAM186A, AAMP, LOC124902694, C3orf18, MUSTN1, RELL2, DYNLT5, RPL34, RTN1, PLCB1, ZNF239, NT5DC2, SYTL1, ANKRD35, LAMTOR4, PTPN13, NCBP2AS2, HMG20B, TMEM219, SEC11A, CHCHD10, PHF13,
KCNJ11, OTUD1, SPDYE16, GSDMB, NOLC1, GOSR2, KRCC1, HSP90AB1, SH3PXD2A, RBM6, BRD9, TBL1X, ST6GAL2, NUDT6, CASP8AP2, BCL11A, TADA2B, IL34, PIK3R1, TMEM8B, YWHAB, SNX25, H3-3A, DHX33, PLEKHB2,
ACOX1, TRIB2, SYT10, REDIC1, SMIM10L1, DTYMK, NAALADL1, FBP2, DMAP1, ZBTB43, RPS13, KIAA1217, SIRT3, MELTF, MED13L, USP24

Decreased expression (116):
- ANKRD23 (ankyrin repeat domain 23)
- USH1C (USH1 protein network component harmonin)
- AMY2B (amylase alpha 2B)
- KRABD3 (KRAB domain containing 3)
- MYLK3 (myosin light chain kinase 3)
- TXK (TXK tyrosine kinase)
- QRFPR (pyroglutamylated RFamide peptide receptor)
- MMP16 (matrix metallopeptidase 16)
- ZNF316 (zinc finger protein 316)
- RNF103 (ring finger protein 103)
- CFAP418 (cilia and flagella associated protein 418)
- MAST1 (microtubule associated serine/threonine kinase 1)
- EFNB2 (ephrin B2)
- CC2D2B (coiled-coil and C2 domain containing 2B)
- UQCRHL (ubiquinol-cytochrome c reductase hinge protein like)
- RGPD5 (RANBP2 like and GRIP domain containing 5)
- RHOV (ras homolog family member V)
- IQSEC3 (IQ motif and Sec7 domain ArfGEF 3)
- NRG4 (neuregulin 4)
- MEIOB (meiosis specific with OB-fold)
- GYPE (glycophorin E (MNS blood group))
- HEXIM2 (HEXIM P-TEFb complex subunit 2)
- BMP8A (bone morphogenetic protein 8a)
- CCDC194 (coiled-coil domain containing 194)
- ACP4 (acid phosphatase 4)
- DEUP1 (deuterosome assembly protein 1)
- TMEM121B (transmembrane protein 121B)
- DNAAF8 (dynein axonemal assembly factor 8)
- DNAAF11 (dynein axonemal assembly factor 11)
- MISP3 (MISP family member 3)
- IL16 (interleukin 16)
- ENPP3 (ectonucleotide pyrophosphatase/phosphodiesterase 3)
- INHBA (inhibin subunit beta A)
- SLC26A7 (solute carrier family 26 member 7)
- CIMAP2 (ciliary microtubule associated protein 2)
- TMIGD3 (transmembrane and immunoglobulin domain containing 3)
- KCNK2 (potassium two pore domain channel subfamily K member 2)
- SYPL2 (synaptophysin like 2)
- NMBR (neuromedin B receptor)
- CBX8 (chromobox 8)
- NLRC4 (NLR family CARD domain containing 4)
- GDPD5 (glycerophosphodiester phosphodiesterase domain containing 5)
- ADAM8 (ADAM metallopeptidase domain 8)
- F10 (coagulation factor X)
- SCARF1 (scavenger receptor class F member 1)
- RBPJL (recombination signal binding protein for immunoglobulin kappa J region like)
- ZDHHC11B (zDHHC palmitoyltransferase 11B (putative))
- CALHM1 (calcium homeostasis modulator 1)
- PDK2 (pyruvate dehydrogenase kinase 2)
- FCER1G (Fc epsilon receptor Ig)
- ADRA2B (adrenoceptor alpha 2B)
- SERPIND1 (serpin family D member 1)
- MRAP (melanocortin 2 receptor accessory protein)
- DIABLO (diablo IAP-binding mitochondrial protein)
- OAZ3 (ornithine decarboxylase antizyme 3)
- FUT2 (fucosyltransferase 2 (H blood group))
- ARID3B (AT-rich interaction domain 3B)
- TUSC1 (tumor suppressor candidate 1)
- CAD (carbamoyl-phosphate synthetase 2, aspartate transcarbamylase, and dihydroorotase)
- TGFA (transforming growth factor alpha)
- SOX6 (SRY-box transcription factor 6)
- MLXIP (MLX interacting protein)
- TMEM59L (transmembrane protein 59 like)
- HELZ2 (helicase with zinc finger 2)
- TNFRSF10C (TNF receptor superfamily member 10c)
- KCNH1 (potassium voltage-gated channel subfamily H member 1)
- ZNF223 (zinc finger protein 223)
- SURF1 (SURF1 cytochrome c oxidase assembly factor)
- EPB41L4B (erythrocyte membrane protein band 4.1 like 4B)
- LIG4 (DNA ligase 4)
- IER3IP1 (immediate early response 3 interacting protein 1)
- ZNF880 (zinc finger protein 880)
- PIGK (phosphatidylinositol glycan anchor biosynthesis class K)
- RASSF5 (Ras association domain family member 5)
- OTOGL (otogelin like)
- WFIKKN1 (WAP, follistatin/kazal, immunoglobulin, kunitz and netrin domain containing 1)
- UBE2V1 (ubiquitin conjugating enzyme E2 V1)
- ZYG11B (zyg-11 family member B, cell cycle regulator)
- DENND5B (DENN domain containing 5B)
- ALG6 (ALG6 alpha-1,3-glucosyltransferase)
- GAK (cyclin G associated kinase)
- CD58 (CD58 molecule)
- VEPH1 (ventricular zone expressed PH domain containing 1)
- LYPLA1 (lysophospholipase 1)
- RASL12 (RAS like family 12)
- PIDD1 (p53-induced death domain protein 1)
- EMC3 (ER membrane protein complex subunit 3)
- TMOD1 (tropomodulin 1)
- TCEAL1 (transcription elongation factor A like 1)
- EOGT (EGF domain specific O-linked N-acetylglucosamine transferase)
- TSPAN9 (tetraspanin 9)
- NUCB2 (nucleobindin 2)
- REEP6 (receptor accessory protein 6)
- HLA-DRA (major histocompatibility complex, class II, DR alpha)
- POP7 (POP7 ribonuclease P/MRP subunit)
- PSKH1 (protein serine kinase H1)
- SLC39A7 (solute carrier family 39 member 7)
- ZNF595 (zinc finger protein 595)
- GPR183 (G protein-coupled receptor 183)
- CMBL (carboxymethylenebutenolidase homolog)
- CLIC6 (CLIC family member 6)
- ZFP36L1 (ZFP36 like 1 zinc finger CCCH-type)
- SLC39A13 (solute carrier family 39 member 13)
- SLC43A2 (solute carrier family 43 member 2)
- RDH13 (retinol dehydrogenase 13)
- GRM8 (glutamate metabotropic receptor 8)
- EMC2 (ER membrane protein complex subunit 2)
- ZDHHC4 (zDHHC palmitoyltransferase 4)
- GPR27 (G protein-coupled receptor 27)
- RORA (RAR related orphan receptor A)
- ACOT13 (acyl-CoA thioesterase 13)
- EXTL3 (exostosin like glycosyltransferase 3)
- PAFAH2 (platelet activating factor acetylhydrolase 2)
- KIF5B (kinesin family member 5B)
- DZANK1 (double zinc ribbon and ankyrin repeat domains 1)
- ADCY2 (adenylate cyclase 2)

Set: NOMO2
NODAL modulator 2. This gene encodes a protein originally thought to be related to the collagenase gene family. This gene is one of three highly similar genes in a region of duplication located on the p arm of chromosome 16. These three genes encode closely related proteins that may have the same function. The protein encoded by one of these genes has been identified as part of a protein complex that participates in the Nodal signaling pathway during vertebrate development. Mutations in ABCC6, which is located nearby, rather than mutations in this gene are associated with pseudoxanthoma elasticum (PXE). Two transcripts encoding different isoforms have been described. [provided by RefSeq, Jul 2008] (NCBI Entrez Gene Database, 283820)
